LJP006 HCC515 24H-dasatinib-1.11
Homo sapiens, Enrichr library LINCS L1000 Chem Pert

Set type: genes differentially expressed after treatment with a drug or compound
Resource: https://clue.io/

Up-regulated or higher (125):
H2AC6, ASAH1, CYP4B1, SGK1, MAP3K8, IDUA, MAGED1, CFB, KRT7, CPD, AUH, FOXO4, ANXA4, CTTN, RCN1, C4BPA, SLC19A2, TOX3, C1S, CD59, NEAT1, SFTPB, CAPN1, CD46, AGR2,
BPIFA1, CFD, SOD2, GRN, TPD52L1, STOM, CD36, FGL1, SCD, FXYD3, RABAC1, FGG, BAMBI, NFIL3, HDLBP, CP, SLC6A14, S100A8, DDX17, LGALS3BP, EPHX1, BCL6, S100A14, MVP, RPS4Y1,
PLTP, CEBPD, DEFB1, HSPA1A, HCAR3, RARRES1, C5, KLHL24, GOLGB1, RBM47, FGB, SLPI, GLUL, AMACR, PROM1, FGA, H2BC5, ASCL1, FGFR4, SRPX, VAT1, CLU, TM7SF2, SAT1, PROS1,
SCNN1A, FTH1, CTSB, PBXIP1, TNFSF10, BCL3, MSMO1, AKR1C1, STAT3, KCNJ15, CTSH, HSP90B1, SELENOP, RSRP1, GABARAPL1, CAT, VTCN1, NOTCH1, ATP9A, TCN1, AKR1C2, LITAF, SERPINF1, GPNMB, C3,
CTSD, GPX2, SPON2, NFE2L1, LAMP2, XBP1, GSN, HMGCS1, NUPR1, MUC5B, SULT1A1, SCGB2A2, DHCR24, OBSL1, PDZK1IP1, SERPINA3, S100P, SCPEP1, LCN2, SPP1, GOLGA8A, PDCD4, MUC1, SPATA20, TPP1

Down-regulated or lower (91):
KIF14 HEPH JUN SAMD4A H3-3B GAL NFE2L3 NES COL5A1 FKBP14 CENPU SPRY2 GINS2 EPHB2 PHLDA2 THBS1 SATB2 DUSP4 CALM1 MAD2L1 BIRC5 CXCL14 PRSS3 PMP22 CCNA2
TOP2A SDC2 RPP25 LEF1 MCM10 POLE2 PLAC8 TPM1 MYBL2 DTL CCL2 PNMA2 IL32 KLF4 PSPH EIF5A KHDRBS3 TGFA ZFPM2 KCTD12 CDC42 IGFBP3 DUSP6 ALDH1A2 ANP32E
FABP5 CDC6 RRM2 HLA-DQB1 CCND1 PDLIM3 MLLT11 IER3 HLA-DQA1 NT5E CCNF CKLF CDC25A AXIN1 GBP1 DIO2 MELK FXYD5 MMP12 CEP55 HBEGF EGR2 CDC42EP3 PLAT EZH2
ARL4C CDK1 CTNNAL1 PBK RGS5 GINS1 POLR2I WSB2 VRK1 CDCA4 TDP1 COL3A1 CXCR4 RPIA TIAM1 SPRY4
